Organism: Homo sapiens
Source: Enrichr library RNAseq Automatic GEO Signatures Human
Set type: genes differentially expressed between conditions of a GEO RNA-seq study

Up-regulated or higher (250):
GALNT2, FADS3, SPTBN1, EFHD1, ABHD12, EFNA5, DTNA, DEK, SLC41A2, CDH1, PLPP4, IRS1, PCSK9, PSG4, FZD7, TRIM47, ABCC3, POC1B-GALNT4, TK1, CEMIP, RNF115, EFEMP1, HEG1, PITPNM3, TP53,
TMSB4X, CPE, MUC1, KIF23, FRMD3, MYLK, TCAF1, SDC2, PKP4, ADAM10, CLDN1, ZNF704, KAT2B, CFL2, AC009060.2, RHOD, SEL1L3, IL7R, NMT2, CALCR, MFGE8, EHD2, OAT, GRAMD2B, MAP2,
EDIL3, SNTA1, SCHIP1, SHROOM3, MTUS1, RAB11FIP1, PHLDB1, FZD6, ITPK1, LAYN, SWAP70, FSTL3, TIAM2, BICC1, CITED2, NXN, FNBP1, C1S, AP1M2, MAP3K1, FTH1, DYSF, MEST, FOXN3, MYO1B,
CBX1, OSR1, COL5A1, DAAM2, CHPT1, ZFHX4, MFSD6, SORT1, SNX7, PAPSS2, SH3RF2, CCDC3, S100A10, GPC1, TRIM6, PKP2, PTTG1IP, TLCD4, DKK1, CCDC85A, TRAM1, LLGL2, RAB32, BMP4, HTT,
PALLD, MID1, KRT7, TANGO6, ABCA5, PALS1, TRIO, ALDH1B1, TMCO4, MMP24, SH3BP4, PCDH7, ANO2, GAS2L3, UCP2, HMGCS1, SDC4, NEK6, BANK1, NPC2, MYL9, TACSTD2, CPA4, FBN1, NOTCH2,
CLIC3, RHEBP2, TGM1, VSIR, CDKN3, NT5C2, RAB30, PLA2G15, COL9A2, CAMK2D, ANXA8, CYP51A1, CCNA2, DGCR2, PLEKHA7, NUAK1, CLTCL1, COL16A1, MYBL1, COL18A1, ATOH8, BDNF, TOX, TPM1, FSTL1,
LCN2, PPM1H, SYT12, EPS8L2, TGFB2, ILDR2, CNKSR3, NMU, PLCE1, SPTAN1, PGRMC2, FKBP9, SREBF2, NRCAM, MYORG, GXYLT2, FILIP1L, ANK1, TXNRD1, ENAH, RNF144B, DGKD, ARID5B, PKP3, LIMS2,
PDLIM1, MYO1C, ANO6, MATN2, STX11, GNG10, MATN3, DUSP8, ZDHHC7, SC5D, FAT1, GAS6, SEMA3C, GALNT7, KRT80, RTKN2, NDST1, PLEKHS1, CYTH3, SCARB2, RHOBTB3, EXPH5, PERP, LACTB, NEXN,
ARL4A, ADCY9, CGNL1, FAT4, STAT3, PLEKHG4, CRISPLD2, PLEKHA2, LUM, COL12A1, TMEM131L, ABHD2, LRRC61, NIPSNAP3A, EPSTI1, PLK2, SLC38A4, HNRNPA1P33, CMKLR2, LAMP2, SLAMF7, DIAPH3, ARF3, B3GALNT1, HACD2,
GPRC5B, C6orf132, GNS, FLOT1, TUFT1, LEPROT, PDE5A, LRP6, SLC29A3, ATRNL1, STK38, MAP1B, ANXA8L1, SCN9A, TAGLN, LSS, RTL3, C1R, CAV2, ID3, CAVIN1, IL18, GADD45A, CKAP5, CCN3

Down-regulated or lower (250):
AC005077.14, ACADVL, ACOX2, ACP7, ACSL5, ADAMTS6, ADGRF5, ADGRG1, AKAP12, AMPD3, ANKH, ANKRD13B, ANKRD30BP2, ANTXR2, AP005901.1, APOBEC3G, ARAP1, ARHGAP18, ARHGAP22, ARHGEF2, ASB1, ASB2, ATP1A1, B4GALT6, BCAR3,
BCL10, BCL2A1, BCL9L, C2CD2L, C6orf141, CAPN11, CD163L1, CD22, CD274, CDC42EP2, CDCP1, CDK17, CDKN1A, CFP, CH17-472G23.4, COL13A1, COL15A1, COL27A1, COL6A3, COL7A1, CPEB4, CSF3, CSGALNACT2, CST1, CST4,
CXCL3, CXCR4, CYGB, CYP1A1, DAP, DNER, DNMBP, DOCK4, DPF3, DSCAM, DUSP4, DUSP5, DUSP6, EGR1, ELK3, EML3, EMP1, ENTPD3, ERCC1, ERRFI1, ESAM, ETV4, ETV5, F2RL3, FAM167A,
FAM43A, FOS, FOSB, FRMD4A, FZD8, G0S2, GCKR, GFPT2, GJB2, GLRX, GPAT3, GPR68, GRK5, HBEGF, HEY1, HMGA1, HMGA2, HPCAL1, HSD11B1, HTR7, IER2, IER3, IGF2BP3, IGFBP1, IL11,
IL1A, IL1B, IRAK2, ITGA1, ITGA10, ITGA2, ITGA6, ITPRID2, ITPRIP, IVNS1ABP, JAG1, KRT15, LAMB3, LAMC2, LAT2, LIF, LPXN, LRATD2, LTBP1, MAFF, MAFG, MAML3, MAP4K4, MARCKSL1, MCFD2,
MCL1, MEF2D, MFSD2B, MKNK2, MLKL, MLPH, MMP1, MMP14, MMP3, MOB3A, MPP4, MT1X, MT2A, MXD1, MYC, MYH15, MYH16, NAGS, NAMPT, NAMPTP1, NBPF15, NCEH1, NEDD4L, NLK, NOX5,
NPAS2, NR2F1, NT5E, OAF, OTUB2, PDE2A, PDE4DIP, PEAR1, PECAM1, PHLDA1, PITPNC1, PKIA, PLAT, PLAU, PLAUR, PLCXD2, PNP, POLM, POU2F2, PPFIBP1, PRDM8, PRKCG, PRSS3, PSMD2, PTGS2,
PTPN12, RAB38, RAP1GAP2, RASA1, RHEBP1, RIGI, RNF19B, ROBO4, RP11-864I4.1, RP11-98J23.2, S100A16, SASH1, SAT1, SCN5A, SERPIND1, SFR1, SH2B3, SH3KBP1, SH3TC2, SIGLEC15, SIPA1L1, SIRPB1, SLC20A1, SLC25A37, SLC37A2,
SLC45A3, SLC67A1-AS, SLC6A6, SLC9A7, SLCO4A1, SMTN, SOX13, SPDEF, SPNS2, SPOCD1, SPRED1, SPRED2, SPRED3, SPRY4, ST3GAL1, STC1, STEAP1, STK17A, STX1A, TBXAS1, TCN1, TEPSIN, TFAP2C, TFPI2, TGFA,
TGFBR2, TGM2, TIMP1, TIMP3, TMEM154, TMEM171, TNC, TNFRSF10B, TNFRSF10D, TNFSF15, TRIB1, TRPV2, TSC22D1, TSPAN1, UCN2, VEGFA, VEPH1, WDFY2, WTAPP1, WWTR1, XDH, ZDHHC11, ZFP36L1, ZNF438, ZNF792

Gene list: Mms Induced Effect Sorafenib GSE57161 1
Study: GSE57161
